# BRD-K50204028_-666_MCF7_6.0_h_10.0_um

Organism: Homo sapiens
Source: Harmonizome dataset LINCS L1000 CMAP Signatures of Differentially Expressed Genes for Small Molecules
Set type: small molecule perturbation
Association: gene-small molecule associations by differential expression of gene following small molecule perturbation
Measurement: gene expression by L1000 assay

Increased expression (66):
- 1060P11.3
- A2M (alpha-2-macroglobulin)
- ABCG2 (ATP binding cassette subfamily G member 2 (JR blood group))
- ARG2 (arginase 2)
- ASNS (asparagine synthetase (glutamine-hydrolyzing))
- ASS1 (argininosuccinate synthase 1)
- CASP10 (caspase 10)
- CCND2 (cyclin D2)
- CXADR (CXADR cell adhesion molecule)
- CYP1A1 (cytochrome P450 family 1 subfamily A member 1)
- CYP1B1 (cytochrome P450 family 1 subfamily B member 1)
- DPP4 (dipeptidyl peptidase 4)
- EIF2S3 (eukaryotic translation initiation factor 2 subunit gamma)
- FOSL1 (FOS like 1, AP-1 transcription factor subunit)
- FZD1 (frizzled class receptor 1)
- GADD45A (growth arrest and DNA damage inducible alpha)
- GREM1 (gremlin 1, DAN family BMP antagonist)
- H2AZ2 (H2A.Z variant histone 2)
- HERPUD1 (homocysteine inducible ER protein with ubiquitin like domain 1)
- HMOX1 (heme oxygenase 1)
- HOXD1 (homeobox D1)
- HSPA13 (heat shock protein family A (Hsp70) member 13)
- HSPA6 (heat shock protein family A (Hsp70) member 6)
- ITGA6 (integrin subunit alpha 6)
- ITM2C (integral membrane protein 2C)
- JAG1 (jagged canonical Notch ligand 1)
- KCNK3 (potassium two pore domain channel subfamily K member 3)
- LOC100505650
- LPAR6 (lysophosphatidic acid receptor 6)
- MATN2 (matrilin 2)
- MKNK1 (MAPK interacting serine/threonine kinase 1)
- MMP1 (matrix metallopeptidase 1)
- MMP12 (matrix metallopeptidase 12)
- MYRF (myelin regulatory factor)
- NEFH (neurofilament heavy chain)
- NPTX2 (neuronal pentraxin 2)
- OSBPL10 (oxysterol binding protein like 10)
- PCSK1 (proprotein convertase subtilisin/kexin type 1)
- PHLDA2 (pleckstrin homology like domain family A member 2)
- PIR (pirin)
- PLA2G2A (phospholipase A2 group IIA)
- PLIN2 (perilipin 2)
- PLK2 (polo like kinase 2)
- PPFIBP1 (PPFIB scaffold protein 1)
- RAP1GAP (RAP1 GTPase activating protein)
- RGCC (regulator of cell cycle)
- SAT1 (spermidine/spermine N1-acetyltransferase 1)
- SERINC5 (serine incorporator 5)
- SIK1 (salt inducible kinase 1)
- SLC2A6 (solute carrier family 2 member 6)
- SLC30A1 (solute carrier family 30 member 1)
- SLC7A11 (solute carrier family 7 member 11)
- SNAI2 (snail family transcriptional repressor 2)
- SRGN (serglycin)
- STAR (steroidogenic acute regulatory protein)
- STX3 (syntaxin 3)
- SUB1 (SUB1 regulator of transcription)
- TCTA (T cell leukemia translocation altered)
- TGFBI (transforming growth factor beta induced)
- TIPARP (TCDD inducible poly(ADP-ribose) polymerase)
- TLE1 (TLE family member 1, transcriptional corepressor)
- TNFRSF21 (TNF receptor superfamily member 21)
- TRIM16 (tripartite motif containing 16)
- TRIM2 (tripartite motif containing 2)
- TSPAN12 (tetraspanin 12)
- TXNRD1 (thioredoxin reductase 1)

Decreased expression (54):
NPR3, GADD45B, SLC38A1, AGR2, CCND1, WIF1, MEIS1, ANP32E, MAGEA3, SERPINA3, XBP1, C14orf132, SLC1A1, CEACAM6, LPL, MAGEA6, KRT7, IGFBP5, IFITM3, KRT23, TRBC1, IFITM2, PIP, GGH, EVL,
GOLM1, NFIB, IFITM1, ACSF2, ABAT, LTBP1, DDAH1, TFF3, GAS1, SCGB2A2, GPRC5A, DSP, CD59, EFEMP1, CAB39, SRC, TFAP2B, SFTPA2, MAGEA12, NCOA1, TUBA1A, FABP5, RRP8, KRT14, RBP1,
MINDY1, SOX11, MAGEA1, ERBB4
